# Mesopram

Organism: Homo sapiens
Source: Enrichr library LINCS L1000 Chem Pert Consensus Sigs
Set type: genes differentially expressed after treatment with a drug or compound
Resource: https://maayanlab.cloud/sigcom-lincs/#/Download

Up-regulated or higher (246):
HCFC1R1, AHCY, MT1E, CRIP1, RALY, CFI, AUTS2, TMSB15A, ZW10, PLEKHB1, COMMD4, AHSG, MX2, CCNE2, CDKN2C, STC2, HS1BP3, NREP, SMYD2, PPL, CYBA, RNASEH2A, SULT1A1, BCL11A, UXT,
CADM1, PQBP1, MEIS1, ASPN, CHEK1, THBS1, NDUFB11, TNS3, MMP11, PRPF6, ZNF593, BCAT1, SLPI, ERBB3, MYL6B, SOX4, KRT8, IFIT1, HILPDA, SPRY1, MT2A, TMT1A, CCDC85B, ESR1, LGALS3BP,
IFI30, SELENOW, SNRNP25, METTL22, COL3A1, COG7, COL1A1, TOR1A, TGFB3, RUNX1, PRSS21, NDUFAF3, KCNE4, APOA2, CLEC11A, IFI27, PXDN, MT1G, SERPING1, PTGS2, CLNS1A, LTBP1, GRP, LOXL1, TBCB,
THBS2, EDNRA, MT1H, AAMDC, BST2, WFDC2, SMCO4, ELOB, GSTT1, POSTN, COL18A1, IL1R1, GEM, CHI3L1, RGS16, BCL2L1, ELANE, ZCCHC24, MEA1, CLU, ADGRF5, C9, OSBPL9, TDO2, PEG10,
PTK7, GAS1, SLC39A4, MXRA5, PDGFC, EMP2, AIP, RBP1, ISG15, HIRIP3, PDGFRB, DCN, EFHD1, VSNL1, ASH2L, LTBP3, TTLL7, SCGB2A1, DYNLRB1, CRISPLD2, CARHSP1, CDKN2A, FUT8, CDK2AP2, CHN2,
STIMATE, SCAND1, LRRC17, TWIST1, CXCL10, GPC3, SMAD6, POLR3K, NXN, RGS4, NFYC, NINJ2, TP53, STK3, RRBP1, GPX7, POLR2I, TRO, LIN37, LAPTM4B, IFITM2, SELENOP, FCHO1, IRS1, ID2,
MYLK, NVL, SERF2, SOX9, CP, TIMM17B, IFITM1, COCH, GSTM3, NXF3, CPNE1, CLGN, DDIT3, SIVA1, SPARCL1, PER3, ANOS1, HERC5, BEX1, DNAJA3, DLX2, CPT1A, SERPINA1, LMO3, QPRT,
MAMLD1, MT1X, LAMP5, OGFOD3, SIX1, ZNF232, ACTA2, COL9A3, MT1HL1, UBE2C, SERPINI1, PIEZO2, TRMT112, FUT1, MSLN, APLP1, GAB2, OLFML3, DCXR, KCNJ8, MAP2, LAGE3, CNPY3, RCAN2, LYPD1,
GAD1, SPP1, KRT16, PAX6, BGN, EPHX1, ATIC, MSX1, ELN, ETV5, PSMA7, OBSL1, LUM, COL9A2, RRAGD, WIF1, IFI6, MFAP2, MT1F, RNF144A, KRT23, MED27, PDGFRA, PRDX2, RFXANK,
SDC4, CHST15, COL2A1, GPX4, SORT1, CXCL14, COX6B1, MNAT1, SERPINB1, TOX, CFH, TNNT1, IGFBP5, C7, SFN, RSL1D1, PIN4, UCP2, CEBPB, PAM16, MSRB2

Down-regulated or lower (248):
PCNA, NPEPL1, RPS6KA2, MICALL1, KRT20, CCN2, LPP, SGK1, PEA15, TMEM267, VAMP1, LY6D, SLC4A4, ZNF586, BHLHE40, RARRES1, DGKA, FKBP11, SFRP1, PDCD4, TCN1, PIEZO1, CLIP1, APLP2, AIDA,
CYP51A1, KRT13, ECT2, MSMB, FABP5, DEFA5, MMP3, ADRB2, HMG20B, GOLM1, DAB2, CALCRL, GOLGA8A, LCK, COPS7A, HS3ST1, SERPINB7, PALLD, DES, IL7R, FBXO3, SLC33A1, AMZ2, MYO1E, MMP1,
PNMA1, GABARAPL1, GPA33, KCTD12, COTL1, ADAM9, GALNT3, ZFC3H1, DSC3, DDX3Y, STX4, GCNT3, SIRPA, CPA3, CXCL8, IL10RA, MFAP5, TGM2, LPXN, CAPZA2, DERL1, TSPYL5, YBX3, DSE, IKBKE,
DLD, SEL1L3, GPR87, CCR7, MAP3K5, KRT81, UPK1B, KPNA2, CXCL1, TUBB2A, ZBTB38, ALDH1A1, MXRA7, JAG1, ASPH, HLA-DQA1, PI3, FCGBP, MMP12, CMPK1, STEAP1, AREG, MAOA, IFI16, CLCA4,
TACSTD2, SLC35A3, PRKACB, SRGN, TCIM, SLC7A5, NT5E, SPINK4, TMPRSS2, CD59, TFPI2, FYB1, FIS1, CEACAM7, TMEM158, RGCC, MAF, KPNA4, TNIK, EHF, PIGZ, CDK17, TFF1, STK17A, GNPTAB,
CAPRIN1, SPON2, GALNT12, TWF1, PRKCA, MUC2, GNG11, KCNJ16, CYP1B1, FGFR2, FGFBP1, HMGCS1, NRP1, TGFBI, REG3A, HOXC6, CAV2, SUCLG2, SLC7A7, OLFM4, DEFA6, ALDH3A1, MMP7, MARCKS, GSDME,
TP63, NDRG2, ATP1B3, HSPA4, SORBS2, ACAP2, DSG3, MSN, KDM5D, CXCL5, SPINK1, SLC38A1, PXN, EIF1AY, PCSK1, PTPRE, LTF, GATM, CTSZ, GRB7, PDZK1IP1, ELK3, LAMB1, PPARG, EMP1,
RCBTB2, TMEM123, MME, LRP10, ABLIM1, CD44, CAV1, FHL1, MLLT11, CSGALNACT1, GCLM, TM4SF1, CD52, REG1B, STAT4, QPCT, ITGA6, ANPEP, RGS10, GNG12, DUSP5, S100A10, DUOX2, CALD1, FABP4,
IFNGR1, NRN1, PIK3CA, MET, CD209, GAREM1, RAB11A, SCD, CXCL6, SYNM, ZDHHC6, CCN1, REG1A, HMGA1, GLIPR1, NTRK2, GSDMB, WSB2, PDE4B, LGALS1, MAP7, CLDN8, TSPAN1, WASF3, CRYAB,
EFHD2, OPN3, BCAP29, TGFBR2, HOPX, SRC, LPAR6, CCND2, CRYBG1, TBL1XR1, TARP, CLCA1, FGD6, RPS4Y1, BIRC3, PRUNE2, MDFIC, PLA2G2A, GIMAP4, WASHC4, ANXA1, RIN2, LTB
